Organism: Homo sapiens
Source: Harmonizome dataset LINCS L1000 CMAP Signatures of Differentially Expressed Genes for Small Molecules
Set type: small molecule perturbation
Association: gene-small molecule associations by differential expression of gene following small molecule perturbation
Measurement: gene expression by L1000 assay

Increased expression (52):
1060P11.3, AARS1, ARHGEF2, ARMCX3, ARMCX6, ASNS, ATF4, CARS1, CD163, CD55, CTSL, DAP, DDIT3, DNAJB9, DUSP6, EIF4EBP1, GARS1, GNAS, GRB10, HERPUD1, HMOX1, LIMCH1, LPL, MAOA, MAP1LC3B,
N4BP2L2, NPC1, NUPR1, PCK2, PPIB, PTX3, PYCR1, RBKS, RELB, RGS10, SARS1, SAT1, SFTPB, SHMT2, SLC7A11, SNHG32, SORBS2, SORL1, STC2, TCEA2, TFE3, TPP1, TSC22D3, TXNIP, WIPI1,
XBP1, XPOT

Decreased expression (91):
- NSG1 (neuronal vesicle trafficking associated 1)
- TOP2A (DNA topoisomerase II alpha)
- PTGS1 (prostaglandin-endoperoxide synthase 1)
- RAD51AP1 (RAD51 associated protein 1)
- BZW2 (basic leucine zipper and W2 domains 2)
- MCM6 (minichromosome maintenance complex component 6)
- GAS1 (growth arrest specific 1)
- MCM3 (minichromosome maintenance complex component 3)
- RRM1 (ribonucleotide reductase catalytic subunit M1)
- CCNA2 (cyclin A2)
- CALR (calreticulin)
- CDK2 (cyclin dependent kinase 2)
- CDK1 (cyclin dependent kinase 1)
- CCL2 (C-C motif chemokine ligand 2)
- MCM7 (minichromosome maintenance complex component 7)
- PLAGL1 (PLAG1 like zinc finger 1)
- CDC25A (cell division cycle 25A)
- CDC45 (cell division cycle 45)
- NCAPG (non-SMC condensin I complex subunit G)
- SHCBP1 (SHC binding and spindle associated 1)
- LIG1 (DNA ligase 1)
- PDE4B (phosphodiesterase 4B)
- HNRNPAB (heterogeneous nuclear ribonucleoprotein A/B)
- VCAN (versican)
- CDC7 (cell division cycle 7)
- PCNA (proliferating cell nuclear antigen)
- GINS2 (GINS complex subunit 2)
- TUBB (tubulin beta class I)
- MCM5 (minichromosome maintenance complex component 5)
- RFC2 (replication factor C subunit 2)
- PRC1 (protein regulator of cytokinesis 1)
- KPNA2 (karyopherin subunit alpha 2)
- MKI67 (marker of proliferation Ki-67)
- DTL (denticleless E3 ubiquitin protein ligase adapter)
- ARL4C (ARF like GTPase 4C)
- PFKFB3 (6-phosphofructo-2-kinase/fructose-2,6-biphosphatase 3)
- KIF11 (kinesin family member 11)
- FEN1 (flap structure-specific endonuclease 1)
- MYBL2 (MYB proto-oncogene like 2)
- MCM4 (minichromosome maintenance complex component 4)
- BIRC5 (baculoviral IAP repeat containing 5)
- CENPU (centromere protein U)
- CCNE2 (cyclin E2)
- ALDH1A2 (aldehyde dehydrogenase 1 family member A2)
- LYPD1 (LY6/PLAUR domain containing 1)
- CA12 (carbonic anhydrase 12)
- TUBB4B (tubulin beta 4B class IVb)
- TMEM97 (transmembrane protein 97)
- DHFR (dihydrofolate reductase)
- LMNB1 (lamin B1)
- HELLS (helicase, lymphoid specific)
- ASF1B (anti-silencing function 1B histone chaperone)
- KIF20A (kinesin family member 20A)
- DEFB1 (defensin beta 1)
- GINS1 (GINS complex subunit 1)
- ASPM (assembly factor for spindle microtubules)
- NUP85 (nucleoporin 85)
- RRM2 (ribonucleotide reductase regulatory subunit M2)
- TIMP3 (TIMP metallopeptidase inhibitor 3)
- NCAPG2 (non-SMC condensin II complex subunit G2)
- FJX1 (four-jointed box kinase 1)
- ASRGL1 (asparaginase and isoaspartyl peptidase 1)
- HP (haptoglobin)
- H2AX (H2A.X variant histone)
- PCLAF (PCNA clamp associated factor)
- TFRC (transferrin receptor)
- PBK (PDZ binding kinase)
- NUSAP1 (nucleolar and spindle associated protein 1)
- DDX39A (DExD-box helicase 39A)
- CENPM (centromere protein M)
- EXO1 (exonuclease 1)
- SRSF2 (serine and arginine rich splicing factor 2)
- NASP (nuclear autoantigenic sperm protein)
- CDC6 (cell division cycle 6)
- TPM4 (tropomyosin 4)
- NUP62 (nucleoporin 62)
- TYMS (thymidylate synthetase)
- TIMELESS (timeless circadian regulator)
- MCM10 (minichromosome maintenance 10 replication initiation factor)
- DNMT1 (DNA methyltransferase 1)
- TNC (tenascin C)
- FABP5 (fatty acid binding protein 5)
- GTSE1 (G2 and S-phase expressed 1)
- TRIB2 (tribbles pseudokinase 2)
- RAD51 (RAD51 recombinase)
- ATAD2 (ATPase family AAA domain containing 2)
- MCM2 (minichromosome maintenance complex component 2)
- FANCI (FA complementation group I)
- ZWINT (ZW10 interacting kinetochore protein)
- RBP1 (retinol binding protein 1)
- AEBP1 (AE binding protein 1)

Gene set: BRD-K28296557_Akt inhibitor IV_HCC515_24.0_h_10.0_um
